# rosiglitazone mus musculus gpl1261 gds3798 chdir

Organism: Mus musculus
Source: Enrichr library Drug Perturbations from GEO 2014
Set type: genes differentially expressed after treatment with a drug or compound
Resource: http://www.ncbi.nlm.nih.gov/geo/

Up-regulated or higher (161):
1110004M10Rik, 1520401O13Rik, 1700018A14Rik, 2210409E12Rik, 3110054G05Rik, 3300002I10Rik, 4930478L05Rik, 4930556L07Rik, 4930579P08Rik, 4933439N06Rik, 5033404E19Rik, 5033418A18Rik, 5530400N10Rik, 6330562C20Rik, 8030425K09Rik, 9530004P13Rik, A530064N14Rik, A930018O16Rik, Abca9, Actn1, Adgrl1, AI413154, AI844315, AI853106, Akr1c18,
Alppl2, Ankrd13d, Apoa5, Atf4, AU022848, AV113222, AV280394, AW125872, AW547496, AW554761, AW990650, Bak1, Baz1b, BB043576, BB091548, BB128798, BB204161, BB456595, BC021831, BC027249, BE956463, BE957099, BE987325, BG066447, BG067876,
BG069906, BG072280, BI076737, BI499978, BM120182, BM238318, BQ175159, Btbd17, C030014O09Rik, C79562, Ccdc162, Ccdc191, Ccn1, Cdh13, Cdk9, Chrnb2, Clec2e, Cmtm2b, Col15a1, Cux1, Cxcl1, D030002E05Rik, D2Ertd48e, D3Ertd258e, Dact1,
Dclk1, Dhrs7, Dlk1, Dll1, Dmrtb1, Dscam, Dvl3, Efnb3, Enho, Enpp2, Epb41l4a, Exoc6, Fabp3, Fam219aos, Fezf2, Ffar4, Gjb1, Gm20621, Gm2090, Gnat1, Golt1b, Gpat4, Gpcpd1, Grin2b, Gsdmcl2,
Hamp2, Hsd17b6, Htr3b, Iglc2, Il11ra3, Irgq, Kcnj9, Kdm5a, Klf15, Krt4, Lce1a2, Lfng, Lhx4, Lhx9, Limk2, Lpp, Mbd4, Mroh2b, Myh9, Myo3a, Myod1, Nectin1, Nefl, Nfix, Nkx2-1,
Nrg2, Osgin2, Pierce1, Pitpnm3, Plxdc1, Pou6f1, Ppfibp1, Rasip1, Reln, Ro60, Saa4, Satb1, Sfn, Slc23a2, Slc26a3, Slc26a8, Slc60a1, Slfn5, Slitrk2, Son, Sox9, Ssu2, Tbc1d2, Tbc1d21, Tcam1,
Tceal3, Tjp3, Tmem191, Tnks, Tph1, Traf6, Tspan2, Zbtb20, Zfp108, Zfp3, Zfp640

Down-regulated or lower (223):
S100g Hypk Mthfsl Slc7a11 Ank3 Malat1 Mon1b Baz2b Stoml3 BB462504 Hectd1 Tpbg Ccdc54 Matn2 Itih2 BB283306 Elovl4 AA414993 Rgcc Clic1 Cd53 Tm7sf3 Ncor1 Zfp106 Reep6
Ptgr2 Myo1d Orc4 BM237919 Scrn3 1700085D22Rik Gas2l3 Dnajc6 Lsm11 Ntmt1 Dgkb Rlf Dzip3 Crebbp Brcc3 Arsg Stx11 BB053254 Esd Ppargc1b Hadhb Bub1 Pdk1 Zfp386 Frk
Skil Tmem69 BB476118 Taf15 BM239932 Pde5a Zkscan6 Matn3 Slc38a9 Zfp263 Dock9 BB560357 Resf1 AV077281 Ppp4r1l-ps Ctnnal1 Cdkn2aip Dnajc16 Col1a2 Gmps Rasgrp3 Plet1os AI114948 Taf1d Ofd1
BE979518 Cntrl Slc20a1 Czib 4930403O15Rik LOC100504289 Meis2 BB480730 Pik3ca 4930509E16Rik Ggnbp2 Flnb 9030407C09Rik Knl1 Ccnj Cct4 Cbln1 Ptprd Hnf1b Nr3c1 Rnpc3 2900016J10Rik Ppp1r2 Spats2l BB321065
Slfn3 Rab40b Particl Pkib Szt2 Ackr3 Ccdc167 Pibf1 Adamts12 Fzd6 H2bc21 Zfhx4 Elmo3 Ca13 Cbx1 Atxn2 Vangl2 Gprin3 Glce Rhobtb1 Usp12 1110059G02Rik Limk1 Sugct Gp1bb
Gid4 5430414B19Rik Nrg1 Lcor BB472173 Dlst Herc6 Gpc6 Thrap3 Nhlrc2 Fnip1 Ccni Fubp1 Zdhhc17 Abce1 Ccdc30 Skida1 Stk35os1 Slc25a32 BB121616 Cmah Pdia2 Dpy19l4 NM_133806 Esco1
Zfp451 Fgd4 Rps10 Mtrex BB345991 BB053468 B3galnt2 Snhg1 Psmd1 BB251023 Lemd1 AV336852 Ankef1 Cyrib Iffo2 Atrx Tenm4 Foxq1 B130052P14Rik Hibch Rhpn2 Ssh1 Etfbkmt Parp16 BG228852
Saxo6 Hdgfl3 Arnt2 Zfp81 Fam171b Qser1 Map3k12 Cers5 Olfm1 STXBP3A Kbtbd7 Gpsm1 BB203348 BG143499 Kif23 5830487K18Rik Mettl2 Slc25a36 Pus3 Pdss1 Abtb2 Nfkbie Chsy3 Zfp979 Etfrf1
Ptar1 Aftph Cage1 Gm1976 GM20062 Ints10 Aasdhppt Pnisr Akap3 Sh3kbp1 Habp4 Sbk1 Foxn3 Capn3 Cavin2 Diaph2 Mzb1 Wwox Maf AV099323 Prkd2 BB551256 Ccn3

Study: GDS3798
